Gene list: Ribosome Gene Module From Human Brain PMID20616000
Species: Homo sapiens
Database: Enrichr library HDSigDB Human 2021
Study: PMID:20616000
Set type: gene signatures collected for Huntington's disease research
Resource: https://www.hdinhd.org/

Genes (86):
BTF3 CNBP DHRS7 EEF1A1 EEF1A1P5 EIF3D EIF3E EIF3F FAU FBL H3-3A H3-5 HNRNPA1 HNRNPA1L2 HNRNPA1L3 HSPE1 IK IMPDH2 MAP1B NACA NAP1L1 NOP53 PABPC1 PABPC3 PFDN5
RACK1 RPL10A RPL11 RPL12 RPL13 RPL13A RPL17 RPL18 RPL19 RPL22 RPL23 RPL24 RPL27 RPL28 RPL29 RPL3 RPL30 RPL35A RPL36 RPL36A RPL36AL RPL39 RPL4 RPL5 RPL6
RPL7 RPL7A RPL8 RPL9 RPLP0 RPLP0P6 RPLP1 RPLP2 RPS10 RPS11 RPS12 RPS13 RPS14 RPS15 RPS15A RPS16 RPS17 RPS19 RPS2 RPS20 RPS21 RPS23 RPS24 RPS25 RPS27
RPS29 RPS3 RPS3A RPS6 RPS7 RPS8 RPS9 SNRPG SNRPGP15 SSR2 UBA52
